# TBX3

Organism: Homo sapiens
Source: Harmonizome dataset CM4AI KOLF21J CRISPRi Gene Perturbation Atlas
Set type: gene perturbation
Association: gene-gene perturbation associations by differential expression of gene A following perturbation of gene B
Measurement: gene expression by RNA-seq

T-box 3. This gene is a member of a phylogenetically conserved family of genes that share a common DNA-binding domain, the T-box. T-box genes encode transcription factors involved in the regulation of developmental processes. This protein is a transcriptional repressor and is thought to play a role in the anterior/posterior axis of the tetrapod forelimb. Mutations in this gene cause ulnar-mammary syndrome, affecting limb, apocrine gland, tooth, hair, and genital development. Alternative splicing of this gene results in three transcript variants encoding different isoforms; however, the full length nature of one variant has not been determined. [provided by RefSeq, Jul 2008] (NCBI Entrez Gene Database, 6926)

Increased expression (197):
HMGCLL1, RASSF10, OR10A2, PDZD9, MTTP, KCNJ1, ASB17, GYPC, GPR22, MYOM3, TCHH, ECEL1, IL4I1, ABCC9, CD274, ROBO4, PTX3, CELF3, TRIM10, PCDHB1, TOMM20L, TSC22D1, SFTPD, TDRD6, MRPL22,
HMX3, NMUR2, ABCA6, PRDM8, PMCH, LHX6, FGF6, RNASEL, CORO6, B3GNT8, MGARP, RGPD3, OR51L1, CRH, TTLL2, PCGF2, DLL4, HEPHL1, U2SURP, BTBD19, SIX1, PPIAP39, NSG2, HBG1, MT3,
KY, YPEL4, MCHR1, GPX5, SCEL, FMO1, PLPP4, RTL5, CSP2, REELD1, H2BK1, EZHIP, HOATZ, CFAP107, ZNF723, DYNLT4, RNF227, NEURL1, OR2I1, SPATA22, OR2AT4, CLEC3A, TNFRSF19, VIT, TUBA3D,
PCDHB11, PCDHB14, ATP13A5, OR2A1, ZIC4, TFEC, KCND3, HTR3C, CLEC6A, GPR85, LRRC71, S100G, EXOC3L1, PRR18, CFAP45, HBA2, ST8SIA4, IP6K3, LYL1, POU2AF1, LGALS12, FOXF1, WFDC8, KCNA2, PCDHAC2,
CAMK2A, KLF2, RPP40, C11orf97, PLA2G5, KLHL1, EBLN1, CDC20B, SMPD3, SLC14A2, LEUTX, IL40, KCNN4, PRSS33, NTN5, ITGB6, INCA1, PSG9, HK3, SAMD5, ZNF843, FAM135B, SST, FAT2, QRFP,
TRIM7, CFAP126, DHH, SEC14L3, ISL2, SYT5, ERICH4, TCEA3, GALNT15, PIK3R6, IL10RB, CCDC166, SDSL, SPDYE2B, TRHR, AQP1, ITGA8, NKPD1, HMBOX1, ANPEP, BOD1L2, OR6B1, ABRA, FXYD3, DHRS9,
ITGAM, LAMP3, SCIN, WFIKKN2, CCL27, ZP1, CCDC170, BHLHA15, BRDT, FOSB, TBC1D26, ITGAD, STMND1, PLGLB2, R3HCC1L, MLC1, FBXL14, USPL1, RPP30, DLAT, B4GALT1, SLC9A7, ING4, CNTNAP3, KCTD2,
INSR, SPATA1, ANGPT1, BOC, SCAF11, HMGCS1, CCNT1, EOLA2, ZSCAN5A, ZNF33B, KCNK1, MAP3K12, TOP1, MAML3, MLPH, ANKRD13A, GPS2, UBE2K, TMEM65, EIF3C, SLC17A6, RAC3

Decreased expression (47):
FCSK, NBPF9, PIF1, RHOU, ZBTB16, HBEGF, FAM229A, KCNE5, SHC2, UNC13B, RIGI, CD7, SBK2, TUFM, NPIPB11, JMJD7, GLB1, TIGD6, DNAJC12, SRSF11, SEL1L3, PECR, ITGA4, TNXB, NANS,
KDM5C, SDC3, MAT2A, MEN1, LMBR1L, SFN, NPIPA5, GTPBP1, GSK3A, ZNF664-RFLNA, MAML1, COL10A1, PKIB, ATXN2L, VMA21, RNF170, SREK1, TMEM107, MAP2K5, DAXX, MZF1, KCNAB2
